Cytarabine (hydrochloride)_SNU-423
Homo sapiens, Harmonizome dataset Tahoe Therapeutics Tahoe 100M Perturbation Atlas

Cytarabine (hydrochloride) perturbation in SNU-423 cell line (Tahoe Therapeutics)

Set type: drug perturbation
Association: gene-drug perturbation associations by differential expression of gene following drug perturbation
Measurement: gene expression by RNA-seq

Increased expression (100):
SOD2, TRIO, DST, MYH9, FN1, CADM1, ATP13A3, RBMS3, SDK1, FNDC3B, TNIP1, AKAP12, PABPC1, SDC4, HIVEP2, NAMPT, EEF1A1, WTAP, ZNF292, AKT3, BIRC3, EPB41L2, SPAG9, DIAPH3, ACTG1,
ELL2, CXCL8, USP9X, DENND5A, RBPJ, EPS8, PCBP2, HELLS, HNRNPA1, DEK, AMPD3, MACF1, SYNE2, ABTB2, HSP90AB1, OGFRL1, CEP250, ATAD2, MSN, SPTBN1, ARID5B, UGCG, FHIP1A, FRMD4A, UBE2E2,
MYL6, RTN4, COL8A1, UBA6, JMJD1C, PALM2AKAP2, HDAC9, PARP14, APP, ERBIN, PRELID2, RRM2, IRAK2, RUNX1, SRGN, OGA, ZFAND3, UBE2E1, NUP153, PICALM, PPP4R4, PTPRJ, CALD1, CLIC4, C3,
BASP1, TBK1, LRRFIP1, BCLAF1, IGFN1, POLA1, DYNC1H1, RBM39, USP47, ROBO1, EIF4B, MYOF, ANLN, EIF2AK2, HUWE1, TPM3, BTAF1, CCNL1, NFKBIZ, CCDC14, KIAA1217, SFTPA2, NEDD4L, TJP2, HLA-B

Decreased expression (100):
VIM, GAPDH, BICC1, NDRG1, DCBLD2, HMGA2, MARCKS, SLC38A2, FTL, IGFBP3, GLIS3, TMSB10, EGR1, GBE1, VEGFA, ZSWIM6, MT2A, IER3, PNRC1, INTS6, VCL, KYNU, ITGA3, IQCJ-SCHIP1, SQSTM1,
HSP90B1, BTG1, RPS2, ITGA2, PITPNC1, RPS24, LDHA, CENPF, EIF1, ARL6IP1, TUBB, EPAS1, TBC1D8, GPC6, MORF4L2, HSPA5, TPM1, ERRFI1, IRF2BP2, BNIP3, KLHL24, PMEPA1, MKI67, RPS23, FTH1,
DEPP1, RPS6, UBC, IFITM3, GOLGB1, TPT1, RRBP1, EHBP1, TOP2A, BPTF, VCAN, PCLO, RPL32, IFIT2, HNRNPA2B1, BACE2, RPL6, ANXA2, PLPP6, FBXO32, STC1, CTSD, GNB1, AGAP1, KLF12,
CTSB, TXNIP, RPL12, RPLP2, STXBP5, RPL28, FBXL20, SBF2, CNTN6, ASPM, RAB31, RPL31, HERC4, RPL9, TIMP2, PKM, SFRP1, THBS1, SMAD2, PTMA, CDK13, RPL38, MBD5, CALM2, IGFBP7
